PDGFRB knockdown 96h A549
Homo sapiens, Enrichr library L1000 Kinase and GPCR Perturbations

Set type: genes differentially expressed after knockdown, knockout, mutation or overexpression of the named gene
Resource: https://clue.io/

Up-regulated or higher (300):
ABCA11P ABCD1 ABCF1 ACOT11 ADAMTS3 ADAMTS8 ADRB3 AFDN AGFG2 AIPL1 AKAP5 AKIRIN2-AS1 ALX3 ANKRD26 ANKS1B ANP32CP ARHGEF17 ARL15 ARMCX4 ASIC1 ASIC2 ASMT ASTN1 ATP8B3 B3GNT4
BABAM1 BAIAP2L2 BAZ2A BLZF1 BTBD8 BTN1A1 BTNL2 C3orf36 C8orf44 CA10 CABP5 CACNA1G CACNG3 CAMKV CARD14 CASP10 CCKAR CCT2 CCT8L2 CD2BP2 CDC5L CDH8 CDKL3 CFAP410 CHRNA6
CLDN11 CLIC5 CMKLR2 CNOT4 COL13A1 COPS5 CREG1 CRX CTNND2 CUL3 CUL7 CYP3A5 DAB1 DCLK2 DDOST DENND2D DENND6B DGCR5 DLGAP1 DLX4 DNAH2 DNASE1 DPP6 DRICH1 EDA
EEF1A1 EFEMP2 EPHA5 EPOR EPS15L1 ERAP2 ETV3 EXOC7 FAM182B FAM204A FER1L4 FKBP15 FLJ11710 FLJ13224 FLRT1 FRMPD4 GABARAPL3 GABRQ GATB GCNT4 GDF11 GGTLC2 GML GNAO1 GNAT2
GNB3 GNB5 GOLGA1 GP6 GPR107 GPR161 GPR75 GPR88 GRIA1 GRIK1 GRIN2B GRIN2C GRM1 GRM3 GRM5 GRM7 GTPBP1 GUCY1A2 GUCY2C H2AC15 H3C12 HFE HLA-DMA HMHB1 HNF4A
HSF2BP HTR2C HUNK IBA57 ICAM5 IFNA6 IGF2-AS IGSF9B IL36R IQSEC2 KCNIP2 KCNJ4 KHDRBS2 KIAA0408 KIF17 KIF25-AS1 KIR2DS4 KISS1 KLHL35 KREMEN2 KRT37 L3MBTL1 LAMB4 LCOR LINC00474
LINC00588 LINC01711 LOC100272228 LOC100507164 LOC145678 LOC647070 LOC730227 LPAR2 LRRTM2 LTA4H MAG MAPK4 MBD5 MCAT MCF2 MCFD2 MED31 METTL5 MGAT3 MINAR1 MOG MSH3 MSI1 MTOR MUC8
MYO7B N4BP3 NEK1 NEUROG1 NIPAL3 NMT1 OCLM OMG OR2B2 OSBPL10 OTOF OXCT1 PACS1 PARP3 PAX7 PCDHGB6 PCDHGC3 PDE4A PDGFB PEX16 PFDN6 PGK1 PHF1 PIGB PIWIL2
PKNOX1 PLCH1 PLEKHG3 POLH PPIEL PREX2 PRKN PRRG3 PSG2 PSMA1 PSORS1C1 PYCARD RAB40A RAB6B RALYL RARS2 RASGRF1 RBMXL2 RFX3 RGR RHO RND2 ROCK2 RPL13P5 RPL23A
RPL23AP7 RPL7A RPS10 RPS18 RPS24 RUFY3 SCARA3 SCIN SCN2B SCO2 SCRN3 SEMA3B SHC3 SIK2 SIN3B SLC12A4 SLC13A4 SLC14A2 SLC15A1 SLC19A4P SLC1A6 SLC22A17 SLC30A4 SLC5A7 SLC6A5
SLC8A1 SLC8A2 SLITRK2 SP100 SRRT STK38 STX7 STXBP5L SUCLG1 SUGP1 TACR1 TAS2R16 TAS2R7 TBX1 TGFB2 TIMP1 TMPRSS15 TNFSF10 TNKS TNNI3K TPST1 TRAF6 TRBC2 TRBV10-2 TRIM26
TRIM8 TRPC4 TRPV5 TTC22 TTLL5 UFD1 VAV2 VPS11 VPS45 VPS52 WNT10B WNT6 WRNIP1 ZBTB22 ZCCHC4 ZKSCAN3 ZKSCAN5 ZNF132 ZNF197 ZNF214 ZNF223 ZNF225 ZNF34 ZNF75D ZNF79

Down-regulated or lower (300):
PHTF2, SS18L1, CEBPB, EFR3B, PRDM16, EFCAB11, STK11, GH2, CYP2A7P1, FANCA, MIA2, TAP2, YJU2, PRODH2, NFX1, PELP1, TMEM248, UPP1, GIPR, FCN2, NLE1, IKZF4, RPA2, TAF6L, FUT2,
KRT35, SPP2, ZNF467, CYB561D2, FOXN2, VWA7, ABCC8, COQ7, FOXRED2, RPS11, NAGLU, GUCA1B, SLC19A1, DHODH, ATAD2B, POMC, ZNF324B, DEF6, INSRR, S100A6, RBM19, CRACDL, BUB1, ARF6, LOC157562,
HSPB1, MED18, MNX1, ELL, AKAP4, PRDM8, KCNAB2, PISD, STMN3, PLEKHH3, RIF1, GPR135, ZNF639, AKAP8L, DYRK1A, PMS2P2, ELK1, LHX5, THOP1, TPT1P8, PLK4, ZNF384, AZGP1P1, DHX35, ALPL,
OTUD7B, RPLP2, PARVB, PGK2, TOP3A, GLUD2, TACC1, IKZF2, MTHFR, G6PD, JAK3, RDH8, GDF15, FOXL1, ZNF280B, SAFB, RRAGB, FUT7, SNW1, RFXAP, IGLV6-57, IL36A, C1orf174, CACTIN, N4BP2L2-IT2,
FBXL8, H2BC14, ZDHHC24, ATP6V0A2, ACSM1, PCDHGA11, BRD7P3, ZNF613, CHAF1A, TULP1, SDHAF1, PSMB6, H2AX, ATXN2L, THOC5, LOC100506571, TP63, SARS2, HDAC4, NME1, CEACAM4, OSGIN2, REPS1, AVL9, DGKE,
C1QBP, NSD1, MLEC, KPNA1, KCNC2, CCT8, NRF1, LMF2, RPS4Y1, TRIM3, UTY, RPN1, DMP1, C5AR2, DMAC2, RNF126P1, KCNC3, FSHR, SCNN1B, AFF3, HMGB3P1, NPHS1, IRS4, HSPA8, KIF24,
HAAO, DDX28, GPR31, MAGEA8, SIGLEC7, BRF1, ULBP1, RHBDD3, SPEF1, GFER, NELFE, RNF31, CROCC, ATAD5, MRPL20, MGAT5, LSM5, SLA, MCM9, OPRPN, CLTA, LFNG, GMCL1, FSHB, TEDAR,
PRDM13, LOC440792, CYP7B1, FGF22, TMSB10, DARS2, AUNIP, HOXA6, UMPS, SEMA3F, RRAGA, MIF, FGF18, PRKY, CPS1-IT1, FES, CTDP1, SYMPK, P2RX2, TIA1, TSKS, FAM110D, SNTG2, FNDC8, XAB2,
SLC35H1, SGF29, NDUFB6, PEX13, UBE2C, MAPK8IP1, TXNRD3, IGHG1, DVL2, CEP72, RGS11, MYO7A, TOP3B, ADAMTSL2, ICMT, PAK2, FAM76A, ZNHIT2, SPACA1, SENP3, MAT2A, LIG3, MRPS12, LMTK2, KSR1,
GAL, NUP50, ARHGEF2, IRX4, POLR3K, HNMT, HMGXB4, SPN, CDC7, CDH22, DOK3, RPL7, ASCL1, SSX5, RYK, SNRNP40, NGDN, H2BC15, CHMP4A, MTA2, TMA7, INPP5K, MLLT10, ACADS, CCDC85B,
XYLB, NECTIN1, ABCB11, PPP4R2, MTMR8, CORO7, PSMB5, CRYBB3, HROB, PKMYT1, CRCP, CCDC134, PAK4, ENTPD2, MASP2, IPO8, TRAV8-3, PEMT, TPSG1, RPS14, CNOT9, CDKAL1, ATAD3A, GSN-AS1, SLC22A14,
SMARCC2, ZNF174, URB2, FZR1, SLC22A1, DPY19L1P1, ZBTB7A, SFSWAP, LPAL2, GABPA, DGKQ, FGF17, SMG6, SLC35A2, SRC, COX10, LTB4R, HIC1, CLEC4M, ATP5F1A, CYP2R1, PPFIBP2, NCLN, DNAJC16, TRIM17
